Gene list: BNIP3L
Species: Homo sapiens
Database: Harmonizome dataset CM4AI KOLF21J CRISPRi Gene Perturbation Atlas
Description: BCL2/adenovirus E1B 19kDa interacting protein 3-like. This gene encodes a protein that belongs to the pro-apoptotic subfamily within the Bcl-2 family of proteins. The encoded protein binds to Bcl-2 and possesses the BH3 domain. The protein directly targets mitochondria and causes apoptotic changes, including loss of membrane potential and the release of cytochrome c. [provided by RefSeq, Feb 2015] (NCBI Entrez Gene Database, 665)
Set type: gene perturbation
Association: gene-gene perturbation associations by differential expression of gene A following perturbation of gene B
Measurement: gene expression by RNA-seq

Increased expression (229):
HOPX, CYP3A43, RAX, CHRNA6, PKD2, RSPH10B, CACNG2, KIAA0586, MAGIX, ANGPTL3, SPOCK2, HHIPL2, PRDM6, SLC6A1, BTNL9, GPR179, KLF5, TGIF1, ADCY4, BMP3, DNAJC25, PEAR1, CLDN2, FKBP1C, IFIT2,
TSHB, PTPRH, PCDHA2, NXPE1, CFHR5, TIMM17A, MYT1L, HNF4A, FFAR3, PLCXD3, ISM2, GPR75, HID1, ZACN, TNFRSF13B, SH2D7, GSTM5, OR2AG1, CCL5, LRG1, OPRL1, NEU4, COL26A1, CXCL1, TDRD9,
PNMA5, DPEP1, IRX5, CHRND, MAGEA6, GPR52, SLC26A9, NANOS2, TRIM10, ADRB2, PKP1, SOX18, CRX, SPAAR, NECTIN4, GBP6, YIPF7, HTRA4, FMOD, TAF9B, PROX2, TTR, WNT16, TSPAN1, CCN3,
CCDC198, H4C14, H3-7, MINDY4B, CFAP276, TEX13D, DEFB131B, TEKTIP1, PCARE, DNAAF8, CLXN, ABCA8, KL, LSP1, LOC124901449, ESR1, ZAN, IL6, S1PR1, FSBP, CBLN3, MAG, CCR6, PIWIL1, MIS18BP1,
SYT15, DLK2, PCDHGC5, ABCB11, NPIPB8, ZAR1L, OR10AG1, GTSF1, ATP2B3, GSC, TNFRSF14, MST1, LRRC32, CABP7, PHC3, BRDT, SOWAHA, OR56A1, UBQLNL, SERPINB11, ETNPPL, JMJD7, SLC40A1, LST1, NUTM2D,
MAEL, AK4, TMIGD2, TCF21, ZMYND10, SMYD1, CPO, OLFML1, CD52, CYS1, LHX2, LOXHD1, DEFB135, TTC22, TTC24, FCER1G, RIIAD1, PTPN11, PHOX2A, SCN1B, CTSS, PCDHGA3, SHISA8, ART1, KLK12,
ZNF843, CFAP47, SIRPG, FSHR, ANKRD55, CRTAM, PLK5, CAB39L, KRTAP5-2, ZNF764, EMCN, RNASE9, RNASE6, TWIST1, PRG2, VPREB3, TDO2, HES2, LRRIQ4, LONRF3, S100A3, NPIPA8, FAXC, SLC39A12, MRC1,
HMX3, TCAP, IRX3, TAS2R46, GPRC5D, SYTL2, TUBAL3, PADI3, CHRM1, C4BPA, SVIL, OR14A2, MFNG, PSTPIP1, ZNF260, GSKIP, ELAPOR2, NME7, LPAR4, INO80B, ZC3H12A, TMEM150B, GDF3, DEUP1, ST3GAL2,
BPTF, GABRR1, SLC7A6, NMRK2, DYNLT2B, BDP1, PBX3, CHURC1, CTSC, BBS1, LDB2, NDUFS6, ACOX3, EXO5, ZCCHC7, ATP5PO, FAM217A, KLHL28, EMSY, ASMTL, RBKS, PLBD2, DSTN, LRP3, NDUFA8,
SLC38A5, TIGD2, CALCB, COASY

Decreased expression (115):
- MXRA8 (matrix remodeling associated 8)
- C1orf116 (chromosome 1 open reading frame 116)
- PRICKLE3 (prickle planar cell polarity protein 3)
- TFPI2 (tissue factor pathway inhibitor 2)
- LCMT2 (leucine carboxyl methyltransferase 2)
- RSPH9 (radial spoke head component 9)
- PYY (peptide YY)
- SLC47A2 (solute carrier family 47 member 2)
- ANGPT4 (angiopoietin 4)
- LOXL4 (lysyl oxidase like 4)
- PRCD (photoreceptor disc component)
- GBE1 (1,4-alpha-glucan branching enzyme 1)
- E2F2 (E2F transcription factor 2)
- COX8A (cytochrome c oxidase subunit 8A)
- PSMA8 (proteasome 20S subunit alpha 8)
- C5 (complement C5)
- GNAI2 (G protein subunit alpha i2)
- CBFA2T3 (CBFA2/RUNX1 partner transcriptional co-repressor 3)
- SYTL4 (synaptotagmin like 4)
- ADAMTS9 (ADAM metallopeptidase with thrombospondin type 1 motif 9)
- BTK (Bruton tyrosine kinase)
- PKD1L1 (polycystin 1 like 1, transient receptor potential channel interacting)
- SIRT6 (sirtuin 6)
- GPR22 (G protein-coupled receptor 22)
- C11orf87 (chromosome 11 open reading frame 87)
- PROB1 (proline rich basic protein 1)
- MOGAT3 (monoacylglycerol O-acyltransferase 3)
- IFT88 (intraflagellar transport 88)
- SSTR1 (somatostatin receptor 1)
- SPAG9 (sperm associated antigen 9)
- ALDH8A1 (aldehyde dehydrogenase 8 family member A1)
- GALK2 (galactokinase 2)
- ST8SIA5 (ST8 alpha-N-acetyl-neuraminide alpha-2,8-sialyltransferase 5)
- IREB2 (iron responsive element binding protein 2)
- ZMYND12 (zinc finger MYND-type containing 12)
- C15orf61 (chromosome 15 open reading frame 61)
- THNSL2 (threonine synthase like 2)
- SEMA4B (semaphorin 4B)
- SEC14L6 (SEC14 like lipid binding 6)
- TBC1D3L (TBC1 domain family member 3L)
- RNF128 (ring finger protein 128)
- RTL5 (retrotransposon Gag like 5)
- GADD45A (growth arrest and DNA damage inducible alpha)
- RCE1 (Ras converting CAAX endopeptidase 1)
- MESP1 (mesoderm posterior bHLH transcription factor 1)
- CEL (carboxyl ester lipase)
- MAT1A (methionine adenosyltransferase 1A)
- SLC2A7 (solute carrier family 2 member 7)
- DRD4 (dopamine receptor D4)
- KCTD21 (potassium channel tetramerization domain containing 21)
- SERPIND1 (serpin family D member 1)
- APOB (apolipoprotein B)
- ERICH6 (glutamate rich 6)
- CNTN5 (contactin 5)
- NBPF15 (NBPF member 15)
- CXCL13 (C-X-C motif chemokine ligand 13)
- ANO2 (anoctamin 2)
- CSGALNACT1 (chondroitin sulfate N-acetylgalactosaminyltransferase 1)
- HSD17B8 (hydroxysteroid 17-beta dehydrogenase 8)
- GLB1L3 (galactosidase beta 1 like 3)
- NMB (neuromedin B)
- RPL32 (ribosomal protein L32)
- CCDC122 (coiled-coil domain containing 122)
- LYSMD4 (LysM domain containing 4)
- CARS1 (cysteinyl-tRNA synthetase 1)
- DUSP4 (dual specificity phosphatase 4)
- DDR1 (discoidin domain receptor tyrosine kinase 1)
- QDPR (quinoid dihydropteridine reductase)
- SPESP1 (sperm equatorial segment protein 1)
- ARPC2 (actin related protein 2/3 complex subunit 2)
- AP3M1 (adaptor related protein complex 3 subunit mu 1)
- CARMIL2 (capping protein regulator and myosin 1 linker 2)
- ARHGAP18 (Rho GTPase activating protein 18)
- PTPN23 (protein tyrosine phosphatase non-receptor type 23)
- EIF4E3 (eukaryotic translation initiation factor 4E family member 3)
- SPATA16 (spermatogenesis associated 16)
- CSRNP2 (cysteine and serine rich nuclear protein 2)
- TSC22D1 (TSC22 domain family member 1)
- SH3GLB2 (SH3 domain containing GRB2 like, endophilin B2)
- BRAF (B-Raf proto-oncogene, serine/threonine kinase)
- GRM7 (glutamate metabotropic receptor 7)
- GNG11 (G protein subunit gamma 11)
- ELAPOR1 (endosome-lysosome associated apoptosis and autophagy regulator 1)
- CNNM1 (cyclin and CBS domain divalent metal cation transport mediator 1)
- DENND2D (DENN domain containing 2D)
- TTI1 (TELO2 interacting protein 1)
- BST1 (bone marrow stromal cell antigen 1)
- PPP1R15B (protein phosphatase 1 regulatory subunit 15B)
- SYCP1 (synaptonemal complex protein 1)
- STAC3 (SH3 and cysteine rich domain 3)
- TAF5L (TATA-box binding protein associated factor 5 like)
- PDCD10 (programmed cell death 10)
- LRWD1 (leucine rich repeats and WD repeat domain containing 1)
- NABP1 (nucleic acid binding protein 1)
- KIF27 (kinesin family member 27)
- GOLM1 (golgi membrane protein 1)
- ERLEC1 (endoplasmic reticulum lectin 1)
- KBTBD11 (kelch repeat and BTB domain containing 11)
- FXYD1 (FXYD domain containing ion transport regulator 1)
- WDR33 (WD repeat domain 33)
- MAGEH1 (MAGE family member H1)
- DENND2C (DENN domain containing 2C)
- ZNF573 (zinc finger protein 573)
- PRPF31 (pre-mRNA processing factor 31)
- HNRNPC (heterogeneous nuclear ribonucleoprotein C)
- FAH (fumarylacetoacetate hydrolase)
- AHSP (alpha hemoglobin stabilizing protein)
- POU6F2 (POU class 6 homeobox 2)
- FAM117A (family with sequence similarity 117 member A)
- TRA2A (transformer 2 alpha homolog)
- SEC11A (SEC11 homolog A, signal peptidase complex subunit)
- SMG5 (SMG5 nonsense mediated mRNA decay factor)
- MEF2B (myocyte enhancer factor 2B)
- MED26 (mediator complex subunit 26)
- GMDS (GDP-mannose 4,6-dehydratase)
